RNF168
Homo sapiens, Harmonizome dataset LINCS L1000 CMAP CRISPR Knockout Consensus Signatures

ring finger protein 168, E3 ubiquitin protein ligase. This gene encodes an E3 ubiquitin ligase protein that contains a RING finger, a motif present in a variety of functionally distinct proteins and known to be involved in protein-DNA and protein-protein interactions. The protein is involved in DNA double-strand break (DSB) repair. Mutations in this gene result in Riddle syndrome. [provided by RefSeq, Sep 2011] (NCBI Entrez Gene Database, 165918)

Link: https://ncbi.nlm.nih.gov/gene/165918
Set type: gene perturbation
Association: gene-gene associations by differential expression of gene A following perturbation of gene B
Measurement: gene expression by L1000 assay

Increased expression (250):
EIF1AY, ZDHHC6, ALOX5AP, CARMIL1, LGALS13, ARID4A, NAV3, GCA, TPD52L1, KDM5D, SNCA, SNX11, MSRB2, GLOD4, IGFBP2, FAR2, PLP1, MYBPC1, NQO1, SRSF1, NREP, AOC1, AP1S2, PITX3, GPM6A,
LTF, AKR1C3, PRKCH, ERAP2, CRYAB, CITED2, B3GNT2, SLC15A2, SELL, ITGA4, CSRP3, PRKCQ, PAK1, RPS4Y1, FAM171A1, WT1, PDP1, FOSL2, HIPK3, HACD1, ZBTB18, EMX2, ENC1, ARPP19, SLC4A4,
ITPR1, MYB, DAZAP2, SERPINE2, CNOT4, MS4A3, PADI2, YME1L1, TNNC1, PUF60, CAPRIN1, TTN, HBD, ADAM10, CCNA2, PRKCB, EXOC5, NPR3, PREPL, GPR183, SERPINB2, TPM4, AK4, GUCY2C, PHYH,
PPID, ERBB4, YIPF5, SLN, GDI2, GLIPR1, RBKS, GALNT12, ACTB, PDGFC, AK1, RPRD1A, ATG5, DCBLD2, ANKRD13C-DT, ATP2B4, PCTP, FOXG1, ALDH3A2, ITGAM, PLEKHB1, TRIM22, FLRT3, RNASE2, HBB,
MPO, NIPSNAP1, ELANE, LCP2, ARHGEF3, GASK1B, ARPC5, TMEM100, GPM6B, ZMYND11, ADPRM, GAP43, MNDA, TSPAN31, GATA6, CD69, CYBB, CTSG, SMAD5, GYPC, SLC16A1, RNASE6, VLDLR, HNMT, SLC39A4,
TSPAN7, AOX1, TARP, AK5, SVIL, CTSS, MAT2B, TSPAN6, DDX3Y, FEZ1, NME5, NDP, COG5, CFI, PCP4, DRC9, CPD, PDE4B, BNC2, DIRAS3, SNAPC3, RPS5, TMOD3, SFRP1, ATP5PD,
SET, ATP5F1C, CCNG1, CASP2, ENDOD1, CCL20, CSTA, SYT1, TMEM47, CASC3, CYB5B, CD164, DCK, GPN1, HSPD1, DOK5, FABP7, MGST3, EREG, HLA-F-AS1, OLFML3, GNA13, PLCB1, MYL1, DDX11,
KIF5C, LRRN3, GSTA4, PFDN5, MAD2L1, WIF1, CKM, ZEB2, ARL6IP5, PTPRO, CASP1, RHOA, IDI1, NMD3, EPHB2, MTMR11, PTPN22, COX7A2L, ENPP4, CDC42, OAS2, WFDC2, KDELR3, ADGRE1, SLC67A1,
SELENOT, CA11, CAPZB, YWHAH, TLE4, CNOT8, PUM2, COG7, MACIR, APOBEC3G, TCEAL1, FBXO11, RGS4, RCAN1, MED6, PTP4A1, ATP8B4, POPDC3, BCL11A, DEPTOR, TADA2A, GDE1, MYOT, KRCC1, ACTA1,
MID1IP1, DPYD, ALDH3B1, SH3YL1, ALDH6A1, HAUS4, MRPL33, SPIN1, PIP4K2A, PRPF18, TCAF1, TREM1, DPY19L2P2, IFITM1, KYNU, APOBEC3B, MB, ANG, TARBP1, CTNNB1, ATP8A1, MAPK14, PCYOX1L, LMNB1, RSL24D1

Decreased expression (249):
GAPDH, AQP3, CXCL14, RGS5, XIC, SCGB2A2, ADIRF, POU2AF1, FASN, PTK2, GREM1, MMP9, COL6A2, KRT14, DEGS1, CD40, FGFR3, ASPN, ADGRF5, COL15A1, PLXNA1, TIMP3, RGCC, KRT17, CXCL9,
LOXL2, CCL19, GAL, AMDHD2, HIP1R, FBLN2, SPINK1, FGFR1, KRT7, CEBPA, SNAI2, SERPINA1, SCGB1D2, FRZB, SLCO4A1, SAMD4A, LAMB1, RAPGEF5, NEAT1, SLC20A1, HMGA1, TPD52, CTSK, APOD, SLCO3A1,
SYNGR3, LAMA5, GOLGA8A, DOCK9, VAMP1, INHBB, CIAO3, MXRA5, SEMA5A, HSPB8, SIK1, BRD4, SERPINB5, SWAP70, PLK1, CYP26B1, USP7, CST6, PLEKHM1, FZD10, PLXND1, ARNT2, COL10A1, MMP11, IPO13,
NVL, LYPD3, ZNF721, COL7A1, PAX5, LRRFIP1, CDH1, PXDC1, GAS6, SPON2, BGN, CD79A, PERP, HOPX, FBLN1, CST1, SPINT1, PKD1P1, PLS3, MAP7, GARRE1, LIMCH1, LIMS1, FBXW12, HSPA6,
BRD2, REXO2, JUP, OSBPL3, MIR22HG, APOLD1, MYBL1, NCOR2, ITPR3, C3, ID1, ADGRG6, ANKRD11, ELK3, SDC1, PDGFRB, RUFY3, PLXNC1, UCP2, ANGPTL2, MGLL, CPE, SGK1, GPNMB, COL16A1,
ANGPT2, BCAP31, DDX3X, COMP, GLA, CRISP3, DSG1, PIEZO1, MCAM, PLEKHA5, PXDN, RGS16, MTUS1, LTBP4, RFTN1, DSP, PIM1, FILIP1L, TRIM29, TXLNA, CCL21, HAUS2, PELI1, GNA11, FHIP2B,
FABP4, EHD3, SMC1A, PDGFRL, SIDT2, TMEM243, GNG11, EIF1AX, TPPP3, ATP1B3, PRRC2C, TOMM40, KANK1, SCGB2A1, PDPK1, CBFB, SLC31A2, MAFB, MMP13, TNFRSF17, KRT15, MAPK8IP3, MEST, TFPI, TCF4,
ZEB1, KRT8, KLC1, SEMA3F, MMP1, CGA, PCDH9, GPR87, BANP, HLA-DQA1, EEF1A2, SLC29A1, MET, ENTPD4, CLEC3B, HMG20B, SAFB2, IL7R, GRB7, SDC4, RABEP2, TESK1, FBXO2, MFAP5, PA2G4,
LUC7L, SPARCL1, AEBP1, SMAD7, CLEC2B, FAM50A, NOTCH1, QPCT, SCUBE2, NPY1R, PSCA, ZNF160, KIAA0040, SEPTIN10, NUAK1, TIMM13, FXYD2, MMP3, SLC38A1, IRAK1, EIF6, CRY1, AP3D1, TSPAN9, MAN1A2,
CRISPLD2, LIPG, ACAN, RASGRP3, KLF13, TLE2, PWP2, MBL2, SEMA6A, PLEKHA1, PPFIBP2, SKIC2, TM4SF4, MTA1, VPS13C, ITIH5, TPSAB1, S100A2, E4F1, NME3, COL9A1, LPP, MZB1, MPZL2
